SPTSSA
Homo sapiens, CM4AI KOLF21J CRISPRi Gene Perturbation Atlas, Harmonizome

Up-regulated genes (248):
ACAN ACTL10 ADGRG3 ADRA1D ADRB2 AGBL5 AKAP14 AKAP3 AMBP AMER2 ANKRD10 ANKRD55 ANKRD63 ANP32B APOD ARHGAP20 BCDIN3D BCL2L15 BTD BTNL2 C13orf46 C16orf86 C19orf18 C1orf162 C1QL3
C20orf96 C2CD4D C8orf48 CABP7 CCDC198 CCDC38 CCDC70 CCK CCN5 CCNB3 CD200R1 CFAP206 CFAP299 CFAP97D1 CFHR1 CFP CHIT1 CHRM4 CHST5 CIMAP1B CIMIP2A CIMIP5 CKM CLDN5 CLDN9
CLEC20A CLEC4G CNMD CNTNAP3B COXFA4L3 CPT2 CREB3L3 CRTAM CSAG3 CYP4A22 DAND5 DNAH14 DOK5 DSG3 DUOXA2 EIF3M ENPP6 ERICH6 EXTL1 F5 FAM181B FER1L6 FFAR4 FNDC5 FXYD3
GAPDHS GEMIN2 GLI2 GNAS GNG8 GOLGA8J GOLGA8K GOLGA8R GPR171 GPR55 GPR6 GPR75-ASB3 GRAP GRP GSDMA GSTM2 GTF2A1L GUCY2F H1-5 H1-6 H2BC3 H2BW2 HPN HPX HROB
HSD17B1 HSPB6 HUS1B IDH3A IGF2 IL2RB IL31RA IL5RA INCA1 INTS11 IQCF3 ITGA10 IZUMO4 KCNE2 KCNK16 KDM4C KIAA1328 KIF19 KLHL1 KLHL42 KRT222 KRTAP13-4 KY LAMA4 LAMP3
LGALS2 LHCGR LHX2 LHX6 LRTM3 MAGEA4 MAP1LC3C MCM10 METTL9 MFNG MMAA MYO16 NEDD9 NFAM1 NLRP10 NPC1 NPIPB7 NPR3 NTRK2 NXNL2 NXPH4 OCIAD2 OOSP1 OR14A16 OR14A2
PARP3 PARVG PCDHB3 PCDHGA12 PCDHGB1 PCID2 PDE6B PDK4 PERP PIERCE2 PIK3C2B PLCXD3 PLGLB1 PLIN4 PLPP7 POLR2F PSCA PSD2 PTCRA PTGDS PTX3 RAB40AL RASGRP2 RAX RCVRN
REEP1 RFPL2 RGS6 RIBC1 RLN1 RNF39 RP1 RSAD2 S100A5 SAA1 SAA4 SCN3B SFN SFT2D3 SHC2 SIGLEC15 SKAP1 SLC17A8 SLC22A25 SLC26A7 SLC39A7 SMIM38 SMIM9 SPATA9 SPINK2
SPMAP2L SPX ST18 STAB1 STAP1 STAR STBD1 STRC STX2 SYCP2 SYT15B SYT5 SYTL5 TAF7L TBX22 TBXA2R TCAP TEX48 TFEC TGIF1 TGM7 THTPA TIFA TIMM29 TIMM50
TMC2 TMOD4 TNFSF9 TRAK1 TRAPPC14 TRIM42 TRPC5 TRPC7 TSPAN16 TUBA1A UAP1L1 UNC13C UNC45B VSIR VWA3A VWF WDR87 WSCD1 ZC3H11C ZFP92 ZNF37A ZNF541 ZSCAN5C
